Gene list: CPC014 MCF7 6H-BRD-K63068307-10.0
Species: Homo sapiens
Database: Enrichr library LINCS L1000 Chem Pert
Set type: genes differentially expressed after treatment with a drug or compound
Resource: https://clue.io/

Up-regulated or higher (27):
- ACSF2 (acyl-CoA synthetase family member 2)
- ACTR5 (actin related protein 5)
- ADCY3 (adenylate cyclase 3)
- APEH (acylaminoacyl-peptide hydrolase)
- ARG2 (arginase 2)
- ARL3 (ARF like GTPase 3)
- BIRC2 (baculoviral IAP repeat containing 2)
- CACNA1G (calcium voltage-gated channel subunit alpha1 G)
- CAPN1 (calpain 1)
- CAPN10 (calpain 10)
- CCNA2 (cyclin A2)
- CCT6A (chaperonin containing TCP1 subunit 6A)
- CRELD2 (CRELD disulfide isomerase 2)
- CXCR5 (C-X-C motif chemokine receptor 5)
- DECR1 (2,4-dienoyl-CoA reductase 1)
- DUSP7 (dual specificity phosphatase 7)
- EBP (EBP cholestenol delta-isomerase)
- FSD1 (fibronectin type III and SPRY domain containing 1)
- GPER1 (G protein-coupled estrogen receptor 1)
- GTF2H3 (general transcription factor IIH subunit 3)
- HIGD1B (HIG1 hypoxia inducible domain family member 1B)
- NPHP4 (nephrocystin 4)
- OGFRL1 (opioid growth factor receptor like 1)
- PPFIBP2 (PPFIB scaffold protein 2)
- PPIA (peptidylprolyl isomerase A)
- SYNE2 (spectrin repeat containing nuclear envelope protein 2)
- ZNF451 (zinc finger protein 451)

Down-regulated or lower (18):
ANKRA2, BEX4, BTD, DPP6, DTNA, EED, EXOSC5, GRIN2C, HAVCR1, HEBP1, HNRNPL, KLHL21, MELK, OPLAH, PNKP, URI1, YRDC, ZNF586
